SB-218795
Homo sapiens, Enrichr library LINCS L1000 Chem Pert Consensus Sigs

Set type: genes differentially expressed after treatment with a drug or compound
Resource: https://maayanlab.cloud/sigcom-lincs/#/Download

Up-regulated or higher (246):
NR3C2, SPRR1B, GPI, TCN1, DMXL2, ELOVL2, COPS6, PCDH9, ELANE, S100A7, TSPAN8, GRK5, ALDH1A3, EFNA5, CXCL8, PDGFD, CD40, SERPINB3, TRIM29, MUC4, XPNPEP1, PON2, MARCKS, FCGBP, S100A12,
DSG1, KANK2, AK2, TUBA1A, TUBB3, CHL1, TMEM100, COG7, VCL, SNCAIP, GREM1, POLR2I, LOXL2, ABCA8, FABP5, G0S2, SFRP1, MAGEA12, UPK1B, FOXF1, SIK1, SPRR1A, DSC3, PRTN3, FUS,
ROBO1, GM2A, FOXD1, AQP3, FGFBP1, KRT10, AHNAK2, MAGEA6, NETO2, TP53I3, HLA-DQA1, PLK1, JAM3, PITX1, LAMA4, C1R, PARM1, ISL1, GOLM1, PIK3C2B, MYLK, JADE2, SERPINB5, PKP1, PFKP,
CDC42SE1, SPRR3, S100A9, CEACAM6, ALDH1A2, ID1, DSP, ARHGEF6, USP7, TMX4, LY6D, LMO2, SCEL, CRISP3, IVL, TFPI, CD99, NUP205, AKR1B10, SPINK1, ALOX5, COL5A2, DLD, CROT, C1RL,
TXNL4A, AGR2, TYRP1, NR2F1, TUBB4B, NAMPT, IGFBP6, FCGR3B, TBL1X, CKAP4, CXCL5, PLTP, INAVA, ITPRID2, EIF5A, S100A8, TFF1, EDN3, LTBP1, CLEC7A, OAS1, REG1A, S100P, MMP12, TREM1,
SPINK5, PTCH1, CLTB, CHP2, SLPI, MLLT11, RBBP4, SRPK1, CD14, RFC2, ANXA6, SLC24A3, RAPGEFL1, DHRS9, SERPINB2, MAGEA3, TNFAIP2, WBP11, BASP1, MAFB, CPS1, RTN4, TSPO, PBLD, KRT13,
PER2, WTAP, CYP26B1, TSPAN12, CDH19, TMEM45A, LAMB1, SERPINB4, PI3, NDN, FXYD6, DHRS2, C5AR1, PERP, FGFR3, BAG1, CALML3, STUB1, PAMR1, IRS2, ADGRG1, MGP, PCOLCE2, RRP12, TGM2,
AHNAK, GLTP, TCIM, CDC20, MAGEA10, ALDOB, MCM7, PCNA, BPI, HOPX, PLAT, DUSP1, TUBA4A, EMP2, CCNF, IGF2BP3, MKNK2, PIGB, FN1, SOBP, RRS1, UBE2G2, PPP2R3C, PLBD1, COTL1,
KIF5C, PILRA, GPRC5A, OLFM1, FXYD3, BEX1, F3, PGD, HOMER3, PRSS3, C2CD2, CFD, DERA, ARG1, KRT1, FGL2, HOXC6, CAST, ANKS1A, KRT15, HAL, IL1RN, LYPD3, MBD2, PPL,
PDAP1, KLF5, IGFBP5, CDA, POU2AF1, ID3, TPPP3, PGAP3, FZD2, RBFA, ARHGEF40, MMP9, SAR1A, RARRES1, GJB3, NPTX2, MAPK13, CYP4F3, WDR7, LRRC17, GPM6B

Down-regulated or lower (243):
IFRD2, SPATA20, LAMP5, UFM1, CLU, TXNIP, PROM1, GRN, IGFBP2, SFRP4, RPS27L, SCGB2A1, GNG10, APOC1, DLG1, LUC7L3, RRAS2, MAT2B, CXCL9, LGALS3, TMEM243, SELENBP1, ATP6V1D, CDK17, WFDC2,
COMP, OAT, KRT23, YPEL5, TXNDC9, DCK, CCN2, STX3, ARHGEF3, C1GALT1, CEMIP, SCML1, GJA1, LPAR6, RBP4, EVI2A, ST6GALNAC5, RAB6A, TRANK1, TSC22D1, TSC22D3, CD2, IL13RA2, DESI2, RRBP1,
FZD6, G3BP1, IRF2, SH3YL1, SLC1A3, ENPP1, ATP6V1G1, AMOTL2, DUSP11, NEU1, HBB, MYCN, AQP1, PIK3CA, RIPOR2, ARMCX1, AAMDC, CERS2, ALCAM, CLDN3, SORT1, SP2, CRYAB, ISG20, CHMP4A,
SCGB1D2, SERINC5, DNAJC6, WT1, MFHAS1, GABARAPL2, RABGGTB, DAB2, CD74, PCP4, SORBS2, CLTC, CTH, TFEC, KLK5, SLC7A11, TF, GCH1, E2F3, PTS, RNF167, ABLIM1, PMAIP1, CBFA2T3, IDO1,
SELL, EFR3A, AMIGO2, ARPP21, ATP6V1C1, HDAC9, GPX7, PRKACB, TGFBR2, CFB, SLC38A2, BCAT1, SOX17, SLC46A3, TM9SF3, ZNF443, HECA, STK26, ACSL4, RCN2, ASRGL1, CD9, MFGE8, SOCS1, ENPP2,
IRF9, ZMAT3, MFAP5, TNFAIP8, PLEKHB1, CDK5RAP3, TBC1D4, MMP14, SPART, ARPP19, NECTIN3, ZNF468, VTCN1, THBS2, PXMP2, MTCL1, RRAGC, SPRY1, RYBP, MED13, OSBPL10, GDF15, KLHL24, PFDN4, ADAM12,
LRRC8D, GAD1, SPINK2, POLR1D, CD38, CDK7, SELENOP, ATXN1, AK4, TJP2, SPRED2, TENT4A, AZGP1, MYRF, ANOS1, RBX1, SLC34A2, HNMT, SCUBE2, GPNMB, BIK, ETV5, IL1R1, RAP2A, INSIG1,
HSPH1, NAT1, IFI27, RSAD2, ZBED2, TPP1, FHL1, COL11A1, HACD2, PAK1IP1, LUM, MBP, SAR1B, RSL24D1, TRIM22, MMP7, INTS6, BBX, PPM1D, NEK7, ZBTB18, FASN, FOLR1, RNF43, RGS10,
CA2, NNMT, ID4, ACVR1, LRRC15, CEACAM1, CBLB, FZD5, EPCAM, ARMCX3, AP2M1, LAMP3, HOMER1, IFITM1, PDP1, SNX11, NEDD9, ELF4, ARG2, NFIL3, ACSL5, SLC67A1, EMX2, PEA15, DIPK1A,
CXCL11, FABP4, CLEC2B, ASNS, CFI, GMPR, KCTD14, ATP13A3, DEPTOR, ZNF124, NFKBIE, ANKRD49, DEPP1, TRAF5, SH3BP4, PRKCQ, SOX9, CD164
